Organism: Mus musculus
Source: Enrichr library RNAseq Automatic GEO Signatures Mouse
Set type: genes differentially expressed between conditions of a GEO RNA-seq study

Up-regulated or higher (248):
2210409E12Rik, 2510009E07Rik, Aard, Abca13, Abcb11, Abcb1a, Abcg3, Abhd3, AC133095.2, AC133103.1, AC140325.3, AC140325.4, Acad11, Acan, Acsm4, Adamts3, Adamts8, Adgrl3, Ak4, Alyreffm13, Alyreffm14, Alyreffm15, Alyreffm16, Alyreffm17, Arhgef26,
Arih2, Arl4d, Asns, Atad2b, AU015836, Avpi1, BC061212, BC067074, Bckdha, Calcoco2, Calhm3, Ccno, Cd84, Cdc42ep3, Cebpa, Chrm3, Cidea, Clcn5, Clec10a, Clp1, Cntnap2, Col13a1, Col9a2, Cps1, Crtac1,
Crxos, Csrnp2, CT868723.1, Cyp2s1, Dazl, Dcbld1, Ddr2, Dlgap2, Dner, Dppa2, Dpysl3, Dpysl4, Drd3, Dux, DUXF1, Duxf2, Duxf3, Duxf4, Eif1ad3, Eif1ad6, Eif1ad7, Eif4a3l1, Eif4a3l2, Ercc4, Fam124a,
Fam151a, Fam234b, Fam3b, Fat3, Fbxo15, Fkbp6, Flrt2, Flt4, Frat2, G430049J08Rik, Gabarapl2, Gabra1, Gm11232, Gm11620, Gm11841, Gm12183, Gm12790, Gm13043, Gm16478, Gm21033, Gm21036, Gm21037, Gm21181, GM21293, Gm21358,
Gm28455, Gm32996, Gm38153, Gm38356, Gm42662, Gm42714, Gm4982, Gm5114, Gm5435, Gm5576, Gm5773, Gm7104, Gm7627, Gm7961, Gm8038, Gm9113, Gm9245, Gm9343, Gm9621, Gnaz, Gpd1, Gpx4, Gria1, Hspa1b, Igfbp2,
Ighv3-3, Il6ra, Ipmk, Jam2, Kalrn, Kat2b-ps, Kctd12, Mpp1, Kit, Klf8, Krt79, Lgals4, Lmbr1l, Lonrf3, Lpar1, Lrig1, M1ap, Marveld1, Mfge8, Mfsd12, Mpzl1, Mreg, Msantd5f2, Myh13, Myl7,
Mylpf, Myof, Nabp1, Neto2, Nfam1, Nfatc2ip, Nlrp4c, Nodal, Id3, Otud6a, P4ha2, Pag1, Pcdh8, Pcdhga1, Pdlim3, Pgm5, Phaf1, Plod1, Porcn, Pramel12, Pramel14, Pramel28, Pramel30, Pramel31, Pramel40,
Pramel41, Pramel50, Pramel53, Pramel54, Pramel6, Pramel60, Pramel7, Prkch, Prps1, Ptpro, Pygl, Rnf213, Rpl10l, Rpl31-ps7, Rxra, Sack1d, Sephs2, Sgpl1, Sh3bgrl2, Siah2, Slc1a1, Slc25a20, Slc25a31, Slc2a3, Slc9a9,
Snai3, Sord, Speer4e1, Spock3, Spopfm1, Spr, Spz1, Stk31, Stom, Stra8, Syce1, Tbx3, Tcaf1, Tcstv2b, Tcstv6b, Tdpoz4, Tex19.1, Tex19.2, Them4, Thnsl2, Thy1, Tktl2, Tmem119, Tmem231, Tmem72,
Tmem92, Tnfrsf22, Traf1, Tspan1, Tspan13, Tubb2a, Uba1y, Upp1, Usp17la, Usp17lc, Usp17ld, Usp17le, Usp26, Vgll1, Zc3hav1, Zcchc17, Zfp352, Zfp353-ps, Zscan4a, Zscan4c, Zscan4e, Zscan4f, Zswim5

Down-regulated or lower (250):
Fkbp10, Kat5, Epha1, Lrfn4, Kdm4c, Slc7a7, Zswim8, Sema3e, Plekhg2, Nabp2, Shfl, Maco1, Rai14, 2610021A01Rik, Nhlrc3, Ssbp3, Vps72, Zfp72, Tor3a, Bcl7a, Lpp, Dtna, Cdc42se1, Tfdp1, Dennd6b,
AC152063.15, Irf2bp2, Zfp532, Iffo2, Rlim, Sox4, Igf2bp3, Setbp1, Pclaf, Pold3, Slc39a14, Arid2, Gramd1a, Usf2, Ifi30, Map4k3, Nrbp2, Slc16a2, Ldlrad3, Nfx1, GM11518, Syne4, Gapdh, Zfp280c, Bbc3,
Rps26, Sema6a, Kif1a, Surf2, Elmo1, Chd9, Nudt19, Cldn7, Pdk1, Uri1, Cdc14b, Rhbdf1, Pcbp4, Ttc23, Dbn1, BC005561, Rigi, Zfp827, Spred1, Ndor1, Rhoc, Zfp266, Tmem63a, Acrbp, Pxdn,
Hsd17b11, Utrn, Tcf15, Ext1, Tfap4, Bcl2l11, Lin28b, Jmjd6, Krt17, Vsig10, Eya1, Zfp180, Pdlim7, Pax6, Skil, Bnc2, H2bc26, Ciz1, Gm10709, Rab31, Plxna3, Mapkapk3, Lzts2, Gpsm1, Mapk12,
Lsr, Gm21092, Ccdc137, Bcl11a, Opa3, Qser1, Ccdc102a, Dtx4, Fbxo22, Tnrc6a, Vcan, Foxp1, Cdk6, Aasdh, Pcdh1, Cacng7, Myb, Enpp3, Adam23, Jmjd1c, Ppp2r5c, Nrp2, Mcf2l, Dclre1c, Nlrc4,
Lpar2, Sulf1, Lypla2, Sall2, Lemd1, Greb1, Rragb, Otx2, Ube2f, Dnmt3b, Scarb2, Zdbf2, Smarca1, Cdk2ap1, Socs2, Ttll4, Lefty2, Mif, Dtx3, Dapk1, Zfp738, Sfrp2, Adam19, Sft2d2, Lysmd2,
Traf4, Zfp608, Epha2, Gna14, Gsr, Junb, Otud4, Lmln, Kdf1, Crybg3, Atp10a, Zfp146, Dffb, Igsf10, Kirrel2, Trps1, Atf4, Med14, Xndc1, Plch1, Bltp3b, Gne, Pde7a, Rragd, Kcnj3,
Il17rd, Ppid, Zer1, Esrp2, Zfp62, Six4, Dusp6, Ehbp1l1, Trmt112, Zfp105, Ccdc7b, Alkbh1, H3c15, Cyb5r1, Rhno1, S1pr2, Grhl2, Zmynd8, Capn2, Dnaaf2, Adgrl2, Lats1, Zbtb7b, Ifitm1, Foxh1,
Smagp, Esrp1, Reep3, Trh, Pde1b, Pak1, Znrd2, Cd59b, Slc44a2, Prkab1, Fam3c, Afdn, Bhlhe40, Zfp7, Creb1, Sox11, Msl1, Marcks, Gcfc2, Frem2, Kras, Wiz, Zfp326, Cipc, Phf21a,
Dusp11, Trim2, Fnbp4, Lad1, Plp2, P3h4, Erdr1x, Fhip2a, Etv1, Elk3, Kcnh8, Dusp3, Repin1, Ndc1, Arhgef28, Igsf9, Lef1, Ssr2, F2rl1, Exosc1, Grb10, Gbx2, Dele1, Dgka, Frmd4b

Set: Decompaction Coupled Muervl Retrovirus GSE75751 1
Study: GSE75751
